Organism: Homo sapiens
Source: Enrichr library LINCS L1000 Chem Pert
Set type: genes differentially expressed after treatment with a drug or compound
Resource: https://clue.io/

Up-regulated or higher (159):
AAMDC ACADVL ADCY7 ADD3 ADH1B AHCYL1 ALDH1A3 ALDH2 ALDH5A1 ALDOA AMFR ANOS1 ANXA11 ANXA3 ARPC1B ATP10B ATP2C1 ATP5MF ATP6AP1 BAG1 BSCL2 CALD1 CAMP CARS2 CASP10
CAVIN1 CAVIN2 CCN2 CCND2 CD320 CD47 CKB CLTB CNN2 COG5 COL11A1 COL1A1 COL5A2 COL6A1 COLEC12 CPM CPVL CRTAP CTTN CXADR CXCL1 CXCL8 CYBRD1 DBN1 DDHD2
DNPH1 DRAP1 ECM1 EGR1 EHBP1 EIF1AY EIF4G3 EIF5A ENO2 EPHX1 ETV1 FBN1 FCGR3B FHL1 FLNA FMO2 FN1 FOLR1 FOSB GAA GALNT12 GBP1 GFUS GM2A GNB5
GNS GPM6A GPX1 GPX3 GSN GSTA4 GSTP1 HCAR3 HEG1 HLA-DPB1 HLA-DQA1 HSD17B4 ID1 ID4 IFITM1 IFITM2 IFITM3 IFT57 IL6ST ITGB5 LAMB1 LAMP3 LAPTM4B LCN2 LIG1
LRBA MAGEA3 MAGEA6 MALL MAN2B1 MAP4K4 MBNL2 MDFIC ME1 METRN MFAP5 MSN MX1 MXRA5 NDUFB2 NMU NQO2 NRP1 ODC1 OLFM4 OPHN1 OSBPL10 P4HTM PDZD2 PFKM
PLS3 POLR2E POLR2L PRF1 PRKACB PSPH PTCH1 PYCR1 RPIA RPS6KA1 SCD5 SEL1L3 SERPINB1 SERPINE2 SERPING1 SLIT2 SLPI SORD SPON1 SRPX STC1 TCTA TFPI2 TGFBR2 TSPAN4
TTC3 UQCR11 WNT5A WSB1 XAF1 XPNPEP1 ZMYM2 ZNF532 ZSCAN18

Down-regulated or lower (136):
ABCF3, ARL6IP1, ATAD2, ATMIN, ATP1B1, AURKA, BAG3, BAG5, BAMBI, BASP1, BLCAP, BTG1, CA12, CANT1, CCNA2, CCNB2, CCNF, CD58, CDC20, CDCA4, CDK7, CDKN1B, CEP76, CGRRF1, CRNKL1,
CRYBG1, CX3CR1, CXCL14, DBF4, DHRS2, DKK1, DLK1, DNAJB1, EAPP, EPS8, FEM1B, FOXJ3, FOXO3, GALNT6, GATA3, GATM, GINS1, GLOD4, GLS, GPR87, GPSM2, GSPT2, H2AX, HNRNPA1, HSD17B2,
HSPA1A, HSPA2, HSPA6, HSPA8, IER3, IER5, IGF1R, IGFBP4, IGL, IMP3, ISG20L2, JCHAIN, JMJD6, KPNA2, KRT14, KRT23, MAFF, MARCKS, MELK, MGP, MREG, MRPS2, MTSS1, MYBL1, MYC,
NET1, NGDN, NOL11, NOP56, NR1H2, NRIP1, NUP62, NXT1, OPN3, PARP2, PATZ1, PCNA, PIGC, PLIN2, PLK1, PLPP3, POP4, PPFIBP2, PRP4K, PRSS23, PSMG2, PTRH2, PTX3, RFC4, RNMT,
RNPS1, RRS1, S100A2, SCRG1, SDC4, SERPINB5, SESN1, SFN, SLC19A2, SLC38A1, SMPDL3A, SNRPB2, SOX4, SPINK1, SPRR1B, TACSTD2, TGIF1, THUMPD1, TIMM9, TMX4, TNC, TPBG, TRIM29, TSKU, TSPYL5,
TUBB2A, TUFT1, TXLNA, UBE2C, UCK2, USP7, XBP1, XIST, ZFP36L2, ZHX2, ZW10

Gene list: LJP009 MCF7 24H-CGP-60474-1.11
